Perampanel
Homo sapiens, Enrichr library LINCS L1000 Chem Pert Consensus Sigs

Set type: genes differentially expressed after treatment with a drug or compound
Resource: https://maayanlab.cloud/sigcom-lincs/#/Download

Up-regulated or higher (244):
ABCA8, ABCF3, ABCG2, ABHD4, ABLIM1, ADAM8, ADGRF5, ADH1B, AHNAK2, AIM2, AK4, AKR1B10, AKR1C2, ALDH3A1, ANXA1, AQP3, ARPP19, ATF3, ATP1A2, BAG3, BEX4, BICD2, BIN1, BOP1, BRINP3,
BTG3, BYSL, C1QA, C1QB, CADM1, CALML3, CALML5, CD36, CD44, CDH19, CHAC1, CHI3L2, CLC, CLEC2B, CLIP1, CLU, CRCT1, CRYAB, CTH, CTSZ, CXCL14, CXCL2, CYB5R1, CYTL1, DAPK1,
DDX21, DKC1, DNAJB1, DNAJB4, DNAJB6, DOCK9, DSC1, DSC3, DSG1, DUSP2, DUSP5, DYNC1H1, E2F2, EGR2, EIF1AY, EIF3J, ELK3, ELOVL5, EMP1, ENTPD3, EPB41L3, ETF1, F2RL1, FABP4, FABP5,
FABP7, FASN, FBN2, FLG, FOSL1, FOXG1, G6PD, GABRE, GAPDH, GCLM, GEM, GGT1, GJA1, GLRX2, GMFB, GNA15, GNAI1, GNAS, GPX3, GRWD1, GSDME, GUCY1A1, GULP1, HACD1, HBEGF,
HEY1, HLA-DQA1, HOPX, HOXB7, HPGD, HPSE, HSPA1A, HSPA6, HSPB8, HSPH1, IDE, IFRD1, IFRD2, IL18, IRAK1, ITM2A, ITPRID2, IVL, JAG1, KDM5D, KLK5, KMT2B, KPNA3, KRT14, KRT16,
KRT17, KRT6A, KRT6B, KRT7, KRT81, KYNU, LCE2B, LCP1, LHFPL2, LIPG, LPIN1, LY6D, LYPD3, MAFG, MALL, MAP7D1, MAPK6, MBP, MCUR1, MET, MFAP3L, MICAL2, MLLT11, MTUS1, NAMPT,
NDRG4, NOS3, NOTCH1, NOVA1, NPC1, NRP1, NSDHL, NSFL1C, NUDT9, OLFML2A, ORC1, OSBPL11, PDE8B, PFKP, PIP, PLEKHO1, PLK2, PLP1, PLS3, PLXNC1, PMP2, PMP22, POLR2I, POMP, PRDX1,
PSMA7, PSMD11, PSMD12, PSMD14, PSMD2, PSMD6, PTP4A3, PTPRZ1, RAB5IF, REEP1, RFTN1, RGS1, RGS5, RIPK2, RRAGD, RRP12, RUNX3, S100A2, SAMD4A, SERPINB2, SFN, SIRPA, SLC27A2, SLC3A2, SLC7A11,
SLC7A5, SLURP1, SORBS1, SPARCL1, SPART, SPIB, SPINK2, SPRR1B, SPRY1, SQSTM1, SRC, SRM, SRPX, STAB1, STUB1, SYNM, TALDO1, TFE3, TFPI2, TGFB1, TIMM8B, TIMP4, TM4SF1, TMEM255A, TMPRSS11E,
TNFAIP2, TNFRSF1A, TNIK, TP63, TRIP6, TXNL1, TXNRD1, TYMP, UBR4, UCHL3, UPP1, VSIG4, YTHDF1, ZBTB16, ZEB1, ZFAND5, ZNF281, ZNF512B, ZNF750

Down-regulated or lower (246):
FKBP10, PYCARD, TRIM38, PENK, GZMA, CASP2, GREB1, RACGAP1, CARHSP1, SEPHS1, SULF1, PTTG1, ADGRE5, AKR7A2, STEAP1, MT2A, ANXA6, TMBIM4, KIF14, MT1H, BCL11A, IGFBP5, MT1HL1, RAB40B, TFF3,
CFTR, NBL1, SFRP1, GSTT1, EPCAM, SKP2, FAM111A, CXCL6, MAP2K6, PTPRO, SLC12A2, TMPRSS3, FABP6, RARRES2, PIK3C2B, XYLT1, NEK2, ATP5MC2, GPR18, OLFM4, TOX3, SDC2, CACNA2D2, CEMIP, EMP2,
HADH, ZNF652, SERPINA1, CYBA, FAM171A1, CDC20, BTG1, ARMCX2, RGCC, PRDX2, S100A8, TMSB15A, DDAH1, TESMIN, FOXO4, ADD3, MDK, MGP, GZMH, STC1, GAS6, PHYH, RNASET2, PRAME, CFB,
SCGB1A1, ASS1, LEF1, RHOB, ISYNA1, NDC80, KRCC1, B4GAT1, PNMA8A, BDH2, FKBP1B, HIGD2A, PCCA, CCN2, CDK1, SMCO4, C2CD5, ELANE, LTB, SERPINB6, DAXX, WWOX, PRKCB, GZMB, TFF1,
IGFBP2, SERPINE2, SINHCAF, CHCHD7, VCAM1, KIF20A, MYB, ISL1, YME1L1, GMDS, SLC1A1, CHSY1, IDH2, MT1E, HEPH, TM9SF3, SLC2A10, USP7, HMGB2, ASRGL1, ASPM, MMP3, LGALS4, RBMX, CCL5,
TMT1A, NETO2, MAOB, ID2, INSR, NELL1, COL1A2, HGSNAT, ALOX5, LTBP2, BEX1, ADI1, APLP2, BLNK, PYROXD1, LETMD1, FGR, BTN3A1, CHEK1, SH3YL1, SELENBP1, TCF12, STAR, TRIM22, ST6GAL1,
ADCY1, SSR3, QPRT, IFITM2, KRT19, DLK1, MAMLD1, COQ8A, LYZ, ADRB2, SLC24A3, EGFL6, CCR2, RARRES1, LITAF, PTPRN2, GLUL, EIF2S3, MT1G, HOXC6, ABAT, NREP, PRC1, SELENOP, IFITM3,
EPHB2, RBP1, RRM2, CCNG1, CFI, HNMT, SYT1, IFI6, SPINK4, CLEC11A, FCGR3B, DACH1, FOLR1, CEBPA, AHNAK, SH3BGRL, TAGLN, LGR5, TXNIP, AXIN1, MGST3, RASGRP1, FAR2, CCL20, CARMIL1,
MYBL1, TSPYL5, MT1F, MAB21L2, STK39, NPTX2, MAGED2, ZNF423, TMEM45A, HPCAL1, TRIOBP, AOC1, TIA1, R3HDM2, SERPINF1, MMP1, CUTA, MBTPS1, IFITM1, CD40, CIAO3, AZU1, CISH, IL17RB, HOXC10,
RTN2, SHC1, ADCY9, ERBB4, GATA6, PPP1R3C, CAMK2N1, TST, S100A4, SERPINA3, PDGFRA, PAX5, NKG7, CDK14, ADIRF, TOP2A, HSD11B2, APOBEC3G, IKZF1, OLFM1, EIF5A
